Gene set: demeclocycline-3706
Species: Homo sapiens
Database: Harmonizome dataset CMAP Signatures of Differentially Expressed Genes for Small Molecules
Set type: small molecule perturbation
Association: gene-small molecule associations by differential expression of gene following small molecule perturbation
Measurement: gene expression by microarray

Increased expression (98):
ABCG4, ADRA1D, AGT, AKAP4, ALDH4A1, APOL6, ARTN, ASPH, BMP7, C14orf93, C19orf73, CBLC, CCNG2, CCNT2, CDH15, CDK18, CHM, CLDN11, COL7A1, CREM, CT55, CT62, CYP2D6, DGCR2, DLC1,
DNAJB12, DNMT3A, DUSP2, ECE1, EGFR, EGR1, ELOVL2, EPHB1, FAS, FCGR2C, FER1L4, FRMD4A, GAP43, GGT1, GRM2, H2AC16, HPX, HRG, HS3ST2, HTR1F, IFI44, IFI6, IFNA17, IGL, KCNH2,
KLK12, KLK13, KLRF1, LDLR, LIMK2, LPIN1, LRRK1, LRTM1, MAPRE3, MCFD2, MEF2C, MEF2D, MMP14, MRC2, MUC3A, MYOZ1, NFRKB, NR2F6, NRP1, NRP2, NTF3, PDGFRA, PIK3IP1, POU2F2, PRPH2,
PSMD5, RABEP1, RASL11B, RBBP9, RECQL5, RPL18, SLC1A1, SLC24A1, SOX21, SPAG11A, SYNDIG1, SYNJ1, TAF7L, TBL2, TRAF4, TRAK1, TSKS, TTLL4, UBE2I, VAC14, XAF1, YIPF4, ZNF334

Decreased expression (100):
ELSPBP1, LRRC61, ODF2, NKX3-2, CCZ1B, AP1G2, LOC100287590, OSMR, GNL3LP1, COLGALT2, TEX15, SMPD2, MCOLN1, LOC390998, PTGS2, DGKE, CUZD1, STK16, CA11, VPS35L, FGL1, DDN, AK5, PAX9, IL2,
DYM, RASAL2, ZNF492, TINAGL1, ZNF304, BIRC3, SAYSD1, ERN2, SMO, CORO2A, TEAD1, ZBTB22, HLX, SUSD4, TCP10L3, ZNF573, CPSF7, HOXC10, HPN, PACSIN3, TRPV1, PRSS22, TESPA1, PIGZ, ZNF446,
H2BC14, ALPP, PRELID3A, METRN, RASSF8, GNG7, DLK2, HOXB9, MAP3K7CL, SCAMP5, DPF3, KIAA1549L, RGCC, CYBRD1, NPHP1, GAREM1, TRAC, PIGQ, INE1, SPEG, HNRNPA3P1, PIM2, TAOK1, GMPR, ADAMTS12,
CDKN1A, STK25, ARMC6, IFT54, LDAF1, NINJ1, HOXC11, PDZK1, ARHGAP22, EFNA3, CEP41, OLFML2B, SLC9A7, ABHD17B, CIDEC, FSD1, ZNF816, KMT5A, CORT, RNF146, ADGRE2, FAAP100, DRC8, CFAP45, MLC1
